Duodenal Duodenum Intestine-Chip Adult GSE135196 1
Homo sapiens, Enrichr library RNAseq Automatic GEO Signatures Human

Study: GSE135196
Set type: genes differentially expressed between conditions of a GEO RNA-seq study

Up-regulated or higher (250):
AADAC, ABCG2, AC007325.2, ACAD11, ACADM, ACADSB, ACE, ACE2, ACO2, ACOX1, ACSF2, ACSL5, ACY3, ADA, ADH4, ADH6, AGMO, AKAP19, AL135787.1, ALDOB, ALPI, ANO4, ANPEP, APOA1, APOA4,
APOBEC1, APOBEC2, APOC3, AQP10, AQP11, AQP3, AQP7, ASAH2, ATP8B2, AWAT1, BCO1, BDH2, BMP8B, BPHL, BST1, BTD, C11orf24, C1orf115, C1QTNF12, C2CD2L, C3orf85, CASP16P, CATSPERG, CBR1, CCDC152,
CCL15-CCL14, CD36, CDC14A, CDHR2, CDHR5, CEACAM18, CES2, CHP2, CIDEC, CISD1, CNDP2, COL5A2, CPQ, CREB3L3, CRIP1, CROT, CTD-2085J24.5, CYBRD1, CYP27A1, CYP2C18, CYP4F2, CYP4V2, DGAT1, DGAT2, DHDH,
DNASE1, DPP4, DUSP1, ECM2, EDN2, EGFL7, EIF1AXP1, ENDOD1, ENPP7, ENTPD8, EPHA8, EPHX1, EPHX2, ERICH4, ESRRG, F10, FADS6, FAM20C, FAM3C, FAXDC2, FBXO44, FBXO6, FGL2, FLVCR2, FUCA1,
G6PC1, GBA3, GGN, GGT3P, GGTLC3, GK, GLRA4, GLRX, GPD1, GUCA2A, GUCD1, HACL1, HSD17B11, IGSF23, IL6R, INPP5J, ITGA7, KHK, KIFC3, KLKB1, LRRC19, MAF, MAOB, MEP1A, MEP1B,
MGAM, MIA2, MME, MMP24, MPP1, MRO, MS4A10, MT1G, MT1H, MYO15B, MYO7B, NAALADL1, NAT8B, NEU4, NLRP6, NPC1L1, NR1D1, NSMF, OAT, OTOP2, PALM, PAPSS2, PDLIM2, PDXP, PDZK1,
PEPD, PER1, PHEX, PHLPP2, PIPOX, PLAAT2, PLCH2, PLD6, PNLIPRP2, PON2, PRAP1, PRKG2, PRODH, RASGEF1A, RBKS, RBP2, RETSAT, RGN, RMDN3, RP11-480I12.9, S100G, SAR1B, SCAPER, SCNN1D, SCTR,
SEC16B, SEC22C, SELENOP, SEMA3G, SEMA6C, SERPINE2, SFRP5, SFXN3, SI, SIDT2, SLC15A1, SLC22A17, SLC23A1, SLC25A15, SLC25A34, SLC25A51, SLC26A2, SLC27A4, SLC28A1, SLC2A2, SLC2A5, SLC2A7, SLC30A1, SLC30A2, SLC31A1,
SLC35G1, SLC40A1, SLC46A1, SLC46A3, SLC4A7, SLC51B, SLC5A1, SLC5A11, SLC5A4, SLC6A13, SLC6A19, SLC6A4, SLCO2B1, SMIM24, SMLR1, SMPD1, SOAT2, SORBS3, SSPOP, SSUH2, STK17B, SULT2A1, SUSD2, SUSD6, TDP2,
TFEC, TLL2, TM4SF5, TMEM25, TMEM37, TMPRSS15, TMPRSS6, TMT1B, TPK1, TREH, TRIM3, TRPV1, TSHZ1, TTC36, UGT1A1, UGT1A4, UGT1A5, UGT2A3, UGT2B17, UGT2B7, UPB1, VTN, WDR49, ZNF274, ZNF512B

Down-regulated or lower (250):
ABCC1, ACKR4, ACSL4, ADORA2B, AHI1, ALDH4A1, ANAPC1, ANKRD22, ANKRD36C, ANLN, ARFGEF3, ARHGEF1, BAG2, BHLHE41, BID, BIN1, BMP7, BMS1, BRCA2, BRIP1, C9orf152, CACNB1, CALB2, CARD11, CBFB,
CCDC88A, CCT2, CD44, CDC42EP1, CDCA7L, CDH24, CDH3, CDK2, CDK2AP1, CENPK, CENPU, CEP72, CHD3, CHST4, CIMIP2C, CIP2A, CKAP4, CLCN1, CLMN, COL28A1, COTL1, CSE1L, CTNNAL1, DCUN1D5, DGKH,
DHFRP1, DNMT1, DPY19L1, DUOX2, ECT2, EPB41L1, EPHB2, EPHB4, ERI1, ERN2, ETV4, EXPH5, FAM111B, FAM131B, FANCE, FAR2, FLOT2, FOXQ1, FPGS, FTSJ1, FXYD5, GGH, GINS1, GNE, GNL3,
GPATCH4, GPX2, GSPT1, HASPIN, HEATR1, HELLS, HIF1A, HMGA1, HNRNPDL, IARS1, IARS2, IL33, INCENP, IPO4, ISYNA1, JPT2, KCNE3, KCNN4, KIF26B, KLK10, KNOP1, KPNA2, KPNB1, KRT18, KRT7,
LARGE2, LDHB, LDLRAD3, LGALS9, LIMK2, LMNB2, LRP8, LSM8, MAGEF1, MARCKS, MCM3, MCM4, MELK, METTL3, MIS18BP1, MKI67, MRE11, MSH6, MTAP, MTHFD2, MTSS2, MUC1, MYC, MYEOV, MZT1,
N4BP3, NAP1L1, NBEAL2, NCAPG, NDE1, NECTIN4, NEDD1, NETO2, NIPSNAP2, NOB1, NOC3L, NPR2, NRP1, NSUN7, NUDC, NUP188, NUP205, NUP88, NUP93, ONECUT3, PAK6, PCDHGC3, PDCD11, PHGDH, PITPNB,
PITPNC1, PKP2, PLEKHA2, PLK4, PLP2, PLS3, POP1, PPP1R12B, PRC1, PRKD3, PRPS2, PSAT1, PTK7, PUM3, PYCR1, RAC2, RAI1, RANGAP1, RARG, RASAL1, RASSF5, RBMX, RBPMS, RCC1, RCC2,
RCN1, RELT, RFWD3, RHOBTB3, RHPN1, RNF145, RP11-451F20.1, RP11-467J12.4, RPL22L1, S100A11, S100A4, SDCBP, SET, SH2D4A, SHMT2, SLC1A4, SLC1A5, SLC27A1, SLC35F2, SLC38A1, SLC38A2, SLC6A9, SMAGP, SMIM3, SOX4,
SPDL1, SPIN4, SPRED1, SRPK1, SRSF1, SSPN, STEAP1, STIL, STN1, SYNPR, TAF1D, TARS1, TBC1D4, TBXAS1, TCERG1, TEAD2, TEDC2, TGFBI, TGIF2-RAB5IF, TIFA, TIMELESS, TKT, TMEM63A, TMPO, TNS4,
TOP2B, TOPBP1, TP53I11, TPBG, TPGS2, TPX2, TRERF1, TRIM59, TRUB1, TTC39A, TTF2, TUBB, TXNRD3, UHRF1, URB1, UST, UTP20, WASF1, XPO5, XPOT, YBX3, ZC3HAV1L, ZMYM3, ZMYND19, ZNF367
